Alpha Xpo1 Prevent Remodel GSE112883 1
Homo sapiens, Enrichr library RNAseq Automatic GEO Signatures Human

Study: GSE112883
Set type: genes differentially expressed between conditions of a GEO RNA-seq study

Up-regulated or higher (250):
ABC7-42404400C24.1 ABCD4 ACSF2 ADIRF AJUBA ALCAM ANKRD13A ANXA3 AOPEP AP000769.1 ARID5B ARRDC3 ATP13A3 ATP1B1 ATP6V1C1 ATP6V1H B2M BCAR3 BCAS1 BCL2L1 BRD3OS BTG1 BTN3A1 C14orf132 CA12
CAB39L CABLES1 CALCOCO1 CAPN2 CCNDBP1 CCNG2 CD55 CDH3 CDK19 CFL2 CHMP1B CHST3 CITED2 CLCN2 CLDN12 CNNM1 COL12A1 COL1A1 COL6A1 CORO1C CREBRF CRYZ CTDSP2 CTNND1 CTSF
CTSL CXCL12 DAPK3 DDB2 DHX40 DOK4 DRAM1 DTX3 DUSP16 DYRK1B EGLN2 EHF ELF3 EPAS1 EPPK1 FAM107B FAM53C FBP1 FBXL3 FBXO2 FBXO25 FBXO32 FBXO44 FRMD3 FRMD4A
FSCN1 FTL GABARAPL1 GALNT10 GALT GARRE1 GGT7 GLUL GPCPD1 GPER1 GPNMB GPRC5A GRN H2AC6 H4C8 HBP1 HEXIM1 HLA-E HSD11B2 HSPB8 INPP4B INPP5J ITM2C JADE2 KCNJ13
KCTD10 KHNYN KIAA1217 KLHL24 LAMB2 LATS2 LIMA1 LIPH LRP1 LRRC8D LTA4H LZTFL1 MAD2L2 MAGED2 MAP1LC3A MAP3K11 MAPK1IP1L MAT2B MATN2 MBNL2 MBOAT1 MBTD1 MDK MEAK7 MMP24OS
MNMIP1 MXD4 MXI1 MYC NATD1 NEK6 NEU1 NFKBIA NGFR NPC2 NPY1R NUPR1 OBSCN ODC1 OGA OSER1 OTUD1 PAWR PBXIP1 PCLO PCMTD2 PDE5A PER1 PGM2L1 PLK2
PLS1 PNRC1 POLR2H PPARGC1A PPDPF PPP1R12C PPP1R15A PRDM4 PRDX6 PREPL PRR15 PSCA PTP4A1 QPRT RAB17 RAB29 RAB9A RHOBTB3 RRAGD RTL5 SAT1 SCIN SCNN1A SDCBP SDSL
SEC14L1 SECISBP2L SERINC1 SERINC3 SERTAD3 SHROOM3 SLC16A14 SLC16A9 SLC25A30 SLC38A2 SLC3A2 SLC43A2 SLC5A3 SLC6A14 SLC7A8 SLIT1 SLU7 SMG8 SNRPN SNX25 SPTB SPTSSB STARD13 STAT3 STON1
SULF2 SYTL2 TACC1 TAF1C TAOK3 TBC1D15 TBX3 TCP11L2 THBS1 TMEM45B TMPRSS2 TMT1A TNFSF15 TP53INP1 TPCN1 TPP1 TRAK2 TRIM2 TRIM38 TSC22D3 TSC22D4 TSPYL1 TSPYL2 TUFT1 UAP1L1
UBE2H USP53 UTP25 VAV3 VMP1 WASHC2A WASHC2C WDR45 WIPI2 WWTR1 XPO1 YPEL2 YPEL5 ZBTB20 ZFP36L1 ZFP36L2 ZNF433 ZNF44 ZNF441 ZNF442 ZNF625 ZNF627 ZNF763 ZNF844 ZSWIM4

Down-regulated or lower (250):
ABCB8, ABHD11, ACACA, ACOT7, ADGRL1, AK1, ALDH3B2, ALDH4A1, ANO1, AP1B1, APLP1, ASF1B, ASPH, ATAD2, ATAD3A, ATP6V0E2, BBLN, BICDL1, BMP7, BRCA1, BRI3BP, C5, CAPNS1, CBX5, CCNE2,
CDC25A, CDC45, CDC6, CDCA5, CDCA7, CDKN3, CDT1, CELSR1, CENPN, CENPU, CERS6, CHAF1A, CHFR, CIRBP, CLDN7, CLSPN, CLTB, CNDP2, CNIH2, COPG2, CRAT, CRELD2, CRIP2, CT62, CTPS1,
CTSD, CTXN1, CXCL14, DDIAS, DHRS2, DHTKD1, DNAJB5, DNAJC10, DNMT1, DONSON, DSCC1, DTL, DTYMK, DUT, E2F1, E2F2, EEF1A2, ELAPOR1, ELOVL6, EME1, EMP2, ESCO2, ETNK2, EVI5L, EVL,
EXO1, FADS1, FADS2, FAM111B, FANCD2, FANCI, FASN, FEN1, FGFR4, FGFRL1, FH, FOXM1, G6PD, GEN1, GGCT, GINS2, GMDS, GOLGA2P7, GOLIM4, GPRIN1, GREP1, GRIK3, GSE1, HES4, HK2,
HMGB1, HMGB3, HNRNPAB, HS6ST3, HSPA8, HYCC1, HYOU1, ICMT, IDH2, JAG2, KANK2, KCNMA1, KIF24, KLF16, KPNA2, KPNB1, LAMP1, LFNG, LIG1, LMNB1, LMNB2, LPCAT1, LRP8, LRRC26, LRRC59,
MACROH2A2, MAP4K2, MAPK9, MASTL, MATCAP1, MAZ, MCM10, MCM2, MCM3, MCM4, MCM5, MCM6, MCM7, MEGF9, METRN, MIA2, MICALL2, MTHFD1, MTHFD2, MTOR, MVD, MYBL1, MYBL2, MYO19, NAA10,
NCAPD3, NCAPG2, NCAPH, NDUFS8, NETO2, NEURL1B, NSD2, NUP210, OLFM1, OXCT1, PADI2, PAQR4, PARP2, PAXX, PCCB, PCK2, PCNA, PCYT2, PEPD, PFKL, PGD, PGP, PHF19, PITPNC1, PKIA,
PKMYT1, POLA2, POLD2, POLQ, PRC1, PRKDC, PTGES, PTGES2, PYCR1, RBM3, RCBTB1, RDH11, RECQL4, RELT, RET, RPS6KL1, RRBP1, RRM1, RRM2, S100A14, S100A16, SAMD1, SCARB1, SEC24D, SLC25A10,
SLC25A5, SLC71A2, SMARCA4, SNRPA, SORT1, SRM, SSR3, ST6GALNAC2, STK39, STRA13, STRIP2, SYT1, SYT12, TACC3, TAF9B, TCF19, TCN1, TEDC1, TFAP2A, THAP12, THSD4, TIMELESS, TK1, TLN2, TMEM229B,
TONSL, TRAP1, TRAPPC9, TRIM37, TRIP13, TSEN15, TTC7A, TTF2, TTL, TUBG1, TYMS, UBR7, UCK2, UHRF1, UQCC2, USP13, VEGFA, WDHD1, WDR62, WDR76, WNK2, XRCC2, YBX2, ZNF367, ZWINT
